Organism: Homo sapiens
Source: Enrichr library RNAseq Automatic GEO Signatures Human
Set type: genes differentially expressed between conditions of a GEO RNA-seq study

Up-regulated or higher (250):
ABCB7, ABLIM1, AC240274.1, ACTMAP, ADGRA2, ADGRE5, AFF2, AGBL5, AGO4, ALDH6A1, ANKRD13A, ANKRD27, AP2B1, ARHGAP19, ARHGAP33, ATP2B4, ATXN7L1, BAHCC1, BLOC1S5, BTK, C8orf33, CAD, CASC3, CCNB1IP1, CCNDBP1,
CCNG1, CCNI, CCNL2, CDCA8, CERCAM, CHD3, CIZ1, CKAP5, CLIC4, CLIP2, CNOT1, COG5, COMMD3-BMI1, COPA, COX11, CRAT, CROCCP2, CRTAP, CRTC3, CS, CSNK2A2, CTDSP2, CTNNAL1, CUL7, CYFIP2,
CYTH4, DENND5A, DHX40, DRAM2, DYM, EEF1A1, EEF1B2, EEF1G, EEF2, EIF3D, EIF3E, EIF3F, EIF3H, EIF3L, EIF4B, EIF4EBP2, ELP2, EPHB4, EPRS1, EXOC4, FAF1, FAM53B, FAM53C, FBRS, FCHO1,
FLII, FNBP1, GALNT2, GANAB, GOLGA8N, GOLGA8R, GRB10, GRIK3, GTF3C2, H6PD, HADHA, HDLBP, HMGA1, HOXA9, HP1BP3, HSD17B11, HTT, IARS1, IFT122, IMPDH2, INPP5B, KANK1, KANSL3, KBTBD11, KDELR1,
KDM1A, KDM4A, KDM4B, KIF2C, KIF4A, KLC4, KLHDC2, LAMP5, LENG8, LRRC41, LTA4H, MAGED2, MAP2K5, MCCC1, MED13L, MEGF8, MEIS1, MFNG, MIB2, MINK1, MLEC, MLLT6, MTHFR, MVB12B, MYC,
MYO18A, NBAS, NBPF1, NBPF3, NCAPD2, NCOR2, NNT, NOA1, NRDC, NSUN5P1, NUB1, NUDT3, NUP210, OBSCN, OGT, P4HA1, PABPC1, PABPC4, PAN2, PARP16, PCBP2, PDK1, PDYN, PFKFB4, PGM1,
PGPEP1, PHF21A, PHKA2, PIK3CD, PKD1P1, PKN1, POLDIP3, POLE, PPP2R5D, PPP3R1, PRKACB, PRPF8, PRR11, PRRC2A, PRRC2B, QARS, R3HDM1, R3HDM2, RAB37, RAB3GAP1, RASGRP4, RBL2, RBM33, RCSD1, RERE,
RIMS3, RMND5A, RNF130, RNMT, RP11-12A20.6, RP11-705C15.2, RPL10A, RPL22, RPL5, RPL7, RPS27A, RPS2P5, RPS3A, RPS5, RUSF1, SATB1, SBF1, SCCPDH, SCMH1, SELENON, SETDB2, SHROOM2, SIAH2, SLC2A5, SLC35E2B,
SLC7A1, SMAD4, SMAP2, SMARCC1, SND1, SNRNP200, SNW1, SORCS2, SORL1, SPTAN1, SREBF2, SRP72, STAU1, STK26, STK35, SUPT5H, TAF1, TBC1D1, TBC1D5, TCF12, TENT5C, TESMIN, TFDP2, TLN2, TMX4,
TNN, TOMM20, TOP2B, TSC22D3, TTC3, TUT4, UBR4, URI1, USP19, USP22, USP48, VAT1, VPS8, WASF2, WDR48, WDTC1, XPO7, XPOT, YY1AP1, ZKSCAN1, ZMYM3, ZNF277, ZNF318, ZNF395, ZNF609

Down-regulated or lower (250):
SIGLEC12, NHERF1, NUP62, SH3BGRL3, ERP29, ANXA6, CLN6, ATOX1, GMPR, RNASE2, IFIT3, MS4A7, ISG15, PARP14, SRSF7, BCL2A1, HNRNPF, ZC3H12A, CYCS, TXN, NOP10, GSTP1, CTSH, UHRF1, MGAT4B,
RNASE3, GALNT6, ITGA5, ITGAM, PLP2, ATP5MC3, COX7B, PNP, PDIA3, DDX21, OAS2, CAPZB, FKBP1A, OLIG1, TYMP, CFL1, SIGLEC14, NUCKS1, TOR1B, CHST2, NOP16, CD82, C3, PSMD4, PHACTR3,
CCND3, ATP6V0E1, PPIG, PSMA6, ACTB, ANP32E, HSPA1B, OAS1, MYDGF, S100A4, HNRNPD, MCM4, B2M, CTSA, EIF5B, ALDH16A1, ARHGDIB, IL4I1, PARP12, PARP10, HNRNPH3, ITGB2, TMED9, MYL12A, PLAUR,
RPP25, LRG1, S100P, FEN1, C3AR1, SIGLEC1, ADRM1, TUBA1B, SRP14, C1orf162, EMILIN2, LGALS1, CCT3, UBL5, LGALS9, MT-ATP6, PSME2, IFI6, NEU1, PPP1R18, SIGLEC5, OASL, NME1, SOD2, EIF5A,
SRSF9, SERPINB2, IFIH1, TUBB4B, GMFG, PPIA, LIMK2, HNRNPK, PCLAF, POMP, ABRACL, BST2, ADPGK, GTPBP2, UBE2N, PPIB, SLC16A3, LY6E, NOLC1, TRPM2, CTSZ, SAMD9L, TUBB, MFSD12, NAPA,
H2AZ2, SNRPG, PSMD1, TNFAIP3, S100A11, TPM4, RPL36AL, ATP6V0C, FTH1, TOMM6, STMN1, MCM3, LGALS3, PRELID1, H2AZ1, RANBP1, CHI3L1, SRSF1, CXCR4, RRS1, IRF9, PSMB7, PLSCR1, CD164, ANPEP,
CSTB, FTL, AIF1, DBI, SF3B4, DDX60, LYZ, TRIM22, CORO1A, HSPE1, PFN1, PRKCD, PSMA7, HSPA5, PRDX1, SNRNP25, HNRNPAB, NFE2L3, ARHGDIA, MESD, TMEM123, CCL2, MT2A, CEBPB, SLCO4A1,
FCER1G, HSPB1, GRN, RNASEK, IFI30, LPXN, PCNA, SNRPB2, NFE2L1, FERMT3, PSMB5, RBM25, SDF2L1, COMMD4, SRSF3, MT-ATP8, KCNN4, PARP9, RAN, CMPK2, CRELD2, POLR1G, SLC15A3, SSB, DYNLT1,
SDC4, CES1, FCAR, PIM1, ATP6V0B, CD48, TALDO1, ATP8B4, TIMM23, TUBA4A, LGALS12, DUSP4, GLA, AP2S1, PSMC3, HNRNPA2B1, AHSA1, SAT1, TYROBP, YWHAH, HMGN2, CHMP4B, U2AF2, TUBA1C, PSMB1,
TMSB4X, IL27RA, LOC102724594, CDK4, CLIC1, OAS3, PDIA4, NAGK, PSMA1, TSPAN14, PRAM1, DDX39A, NFKBIE, NKG7, MMP25, DUSP6, MYL6, VAMP8, CD63, CALR, GAL, WDR77, EIF2AK2, PSMA4, HELZ2

Gene list: Cd97 Critical Regulator Myeloid GSE135028 1
Study: GSE135028
